Organism: Homo sapiens
Source: Enrichr library LINCS L1000 Chem Pert
Set type: genes differentially expressed after treatment with a drug or compound
Resource: https://clue.io/

Up-regulated or higher (77):
NR0B2, AMMECR1, STX1A, NSUN6, FASTKD5, RENBP, EDA, CLEC16A, DMAC2, XK, NCOA3, HSPH1, DHRS2, ACSF2, AP3S2, HAB1, ABCB6, FBXL12, AAK1, IFI44L, COL1A2, BAX, AJAP1, SYNGR3, MTHFD2,
EIF4B, LMX1B, NTRK3, KHDRBS1, ACTN2, ATP2B1, CDT1, DNTTIP2, CEBPD, MYC, CAPRIN1, CDHR1, MIA2, BCAT1, NKAPD1, ALPG, CEP68, PTK2B, AGPAT2, DTL, DOCK6, KCNA4, CASKIN2, MYDGF, B9D2,
ATAD2, CCNA2, BCAT2, SMC1A, ERLIN1, DPM2, CCR3, ALG8, GAR1, NR0B1, ITGA5, KLF3-AS1, CLEC4A, PRB1, PPP3CB, HAO1, MELK, IGHM, BMAL1, CLU, CCL22, ERC2-IT1, PKP3, ENSA, ZNF586,
AMIGO2, ADAR

Down-regulated or lower (55):
- ACKR1 (atypical chemokine receptor 1 (Duffy blood group))
- ADAM17 (ADAM metallopeptidase domain 17)
- ALDH9A1 (aldehyde dehydrogenase 9 family member A1)
- ALDOA (aldolase, fructose-bisphosphate A)
- AP1M2 (adaptor related protein complex 1 subunit mu 2)
- ARHGAP28 (Rho GTPase activating protein 28)
- ARID3B (AT-rich interaction domain 3B)
- ARID4B (AT-rich interaction domain 4B)
- ASS1 (argininosuccinate synthase 1)
- ATP11B (ATPase phospholipid transporting 11B (putative))
- ATRX (ATRX chromatin remodeler)
- ATXN2L (ataxin 2 like)
- BICD2 (BICD cargo adaptor 2)
- BLVRA (biliverdin reductase A)
- CAD (carbamoyl-phosphate synthetase 2, aspartate transcarbamylase, and dihydroorotase)
- CALM1 (calmodulin 1)
- CALU (calumenin)
- CBFA2T2 (CBFA2/RUNX1 partner transcriptional co-repressor 2)
- CDK5RAP3 (CDK5 regulatory subunit associated protein 3)
- CIAO3 (cytosolic iron-sulfur assembly component 3)
- CLEC1B (C-type lectin domain family 1 member B)
- COL4A6 (collagen type IV alpha 6 chain)
- COMT (catechol-O-methyltransferase)
- CPA2 (carboxypeptidase A2)
- CTNNA1 (catenin alpha 1)
- DBP (D-box binding PAR bZIP transcription factor)
- DBR1 (debranching RNA lariats 1)
- DIPK2B (divergent protein kinase domain 2B)
- DNAJC15 (DnaJ heat shock protein family (Hsp40) member C15)
- DNASE1L1 (deoxyribonuclease 1 like 1)
- ECPAS (Ecm29 proteasome adaptor and scaffold)
- ECT2 (epithelial cell transforming 2)
- ENPP4 (ectonucleotide pyrophosphatase/phosphodiesterase 4)
- EPB41L2 (erythrocyte membrane protein band 4.1 like 2)
- ERN1 (endoplasmic reticulum to nucleus signaling 1)
- FAM149B1 (family with sequence similarity 149 member B1)
- FGFR4 (fibroblast growth factor receptor 4)
- GNA11 (G protein subunit alpha 11)
- HEMK1 (HemK methyltransferase 1, mitochondrial release factors N(5)-glutamine)
- HNRNPH2 (heterogeneous nuclear ribonucleoprotein H2)
- HSPA13 (heat shock protein family A (Hsp70) member 13)
- IQSEC3 (IQ motif and Sec7 domain ArfGEF 3)
- KCNK7 (potassium two pore domain channel subfamily K member 7)
- MRNIP (MRN complex interacting protein)
- NUP214 (nucleoporin 214)
- PEA15 (proliferation and apoptosis adaptor protein 15)
- PKLR (pyruvate kinase L/R)
- PRKCI (protein kinase C iota)
- REEP4 (receptor accessory protein 4)
- SOX11 (SRY-box transcription factor 11)
- TAF7L (TATA-box binding protein associated factor 7 like)
- TNFRSF11B (TNF receptor superfamily member 11b)
- UBE3C (ubiquitin protein ligase E3C)
- WNT7A (Wnt family member 7A)
- WSB2 (WD repeat and SOCS box containing 2)

Gene set: CPC006 PL21 6H-isoliquiritigenin-10.0
